Gene list: Aerobic Glycolysis Helper Mechanism GSE86188 1
Species: Mus musculus
Database: Enrichr library RNAseq Automatic GEO Signatures Mouse
Study: GSE86188
Set type: genes differentially expressed between conditions of a GEO RNA-seq study

Up-regulated or higher (250):
Abi3, Ablim1, Adm, Ahr, Ajuba, Arhgef3, Arrdc4, Asnsd1, Asxl1, Atp1a1, Atp6-ps, Bcl2l1, Bcl2l11, Bcl6, Bsg, C1qbp, Cacnb3, Card11, Casz1, Cbx1, Ccng1, Ccnl1, Cd24a, Cd274, Cd4,
Cd83, Cd96, Cdh23, Cep170b, Chst2, Cox7a2l, Cpne1, Csf2, Csnk2a1-ps3, Ctcf, Ctsw, Cyp51, Ddx39b, Dnah7a, Dnmt3a, Eef1a1, Eef1b2, Eef1g, Eef2, Egln1, Egr1, Egr2, Ehmt2, Epc1, Ephx1,
Ezh2, Fdft1, Foxk2, Frmd6, Fscn1, Gadd45b, Gadd45g, Gata3, Gbe1, Gbp2, Gm10275, Gm10288, Gm15500, Gm4149, Gm7536, Gphn, Gpi1, Gtse1, Gys1, H2-Q6, H2-Q7, H2-T11-ps, Hdac7, Heg1, Hlcs,
Hmgcr, Hmgcs1, Hsp90ab1, Hspa8, Hspd1, Hsph1, Idi1, Igbp1, Igfbp4, Igfbp7, Il17ra, Il6st, Impdh2, Ints13, Ipo7, Itga3, Itga7, Itgb1, Itm2a, Jak2, Jun, Kcnc3, Klf3, Klf4, Lad1,
Ldlr, Lfng, Lrrc8c, Lsp1, Lss, Max, Maz, Mbnl1, Mllt3, Mpp2, Mrps6, Msmo1, mt-Atp8, mt-Co3, mt-Nd1, mt-Nd2, Mt1, Mt2, Nap1l1, Ncoa1, Ncoa7, Ndrg3, Nebl, Nefh, Nfkbia,
Nkain1, Npm1, Nup210, Ogdh, Olr1, Oxct1, P4ha2, Pabpc1, Pabpc4, Pcbp2, Pcyt2, Penk, Pfkl, Pgd, Pgk1, Pgm2, Phlda3, Phlpp1, Pim2, Pmepa1, Pnn, Ppm1g, Ppme1, Prdx6, Mbp,
Psd, Psrc1, Pten, Ptger4, Ptgs2, Ptprk, R3hdm1, Rab27a, Rabggtb, Rbm15, Rbm39, Rexo1, Rfk, Rpl10a-ps1, Rpl13a, Rpl14, Rpl14-ps1, Rpl23a, Rpl24, Rpl27a, Rpl3, Rpl30, Rpl32, Rpl36a-ps2, Rpl4,
Rpl6, Rpl7, Rpl7a, Rpl9, Rplp0, Rplp1, Rps11, Rps12-ps3, Rps13, Rps15a, Rps17, Rps19, Rps2, Rps21, Rps23-ps1, Rps24, Rps25, Rps26, Rps27, Rps27a, Rps29, Rps3, Rps3a1, Rps4x, Rps6,
Rps9, Rpsa, Rsrc2, Rybp, Saraf, Sat1, Scd2, Scin, Scyl2, Sdc4, Septin6, Serpine2, Sesn2, Sesn3, Sf3b1, Sh3bp5, Sipa1l1, Slain1, Slc25a3, Slc25a4, Slc25a5, Slc2a3, Smg5, Snx5, St6gal1,
Stat3, Stat5a, Stom, Tanc2, Tbc1d4, Thbs1, Tnfsf10, Tnfsf4, Tox, Tpbg, Tpt1, Tpt1-ps3, Trim28, Trmt1, Tspan3, Ttyh3, Twist1, Twsg1, Uhrf2, Utp14a, Vav3, Ythdc1, Zfas1, Zfp703, Zfpm1

Down-regulated or lower (250):
9930111J21Rik2, Abca1, Abcc1, Acly, Adar, Ahnak, Aida, Anxa7, Aopep, Arf4, Asns, Atl3, Atm, Atp6v0d2, B230219D22Rik, Bach2, BC005537, Bcl2, Bend4, Capn2, Ccdc71l, Ccl3, Ccnd2, Ccr5, Cd2,
Cebpg, Chd7, Chmp1b, Chpf2, Chtf8, Cmas, Coxfa4l3, Creb3l2, Crim1, Cry1, Cstf2t, Cth, Ctla2a, Ctla4, Cyfip2, Dennd11, Dgcr8, Dnajb9, Dnajc3, Dock10, Dst, E2f2, E2f3, Egln3, Ehbp1l1,
Eif2ak2, Erdr1x, Ern1, Etnk1, Ezr, Far1, Fes, Fubp1, Galc, Garin3, Ggta1, Gimap3, Gimap8, Glipr2, Glud1, Gm15280, Gm28036, Gmfb, Gmppb, Gnpnat1, Golgb1, Gpd2, Gpr65, Gprc5a, Gramd1b,
Gtpbp2, Gvin2, Helz2, Hemk1, Hpcal4, Hspa5, Hyou1, Ifng, Igtp, Il10, Il12rb2, Il16, Il18r1, Il21, Il24, Il2ra, Il3, Il7r, Inhba, Ints5, Irgm1, Irgm2, Irs2, Itgav, Itk,
Itpripl2, Klf13, Klhl21, Klhl24, Kras, Lamc1, Ldha, Leng8, Lgals3bp, Lilrb4a, Lilrb4b, Lman1, Lmna, Lrp8, Lta, Ly6a, Ly75, Man1a, Manf, Mat2a, Mdfic, Mfhas1, Mical1, Micall1, Mllt6,
Mnt, Mgat2, Myo9b, Nabp1, Nbr1, Nckap1, Ndor1, Ndrg1, Nek6, Nemp1, Nlrc5, Notch2, Oas3, Oga, Osbp, Osbpl9, Parp14, Pdia6, Pgm3, Picalm, Piezo1, Plac8, Plec, Plin3, Pnpla8,
Ppp1r10, Prrc1, Prrg4, Ptpn3, Lars1, Purb, Rad18, Ramp3, Rbm12, Rbms1, Rbpj, Rcan3, Rgs2, Rnf145, Rnf213, Rnft1, Rnmt, RP24-560O24.2, Rraga, S100a10, S100pbp, Sacs, Satb1, Sdc3, Sdcbp2,
Sec23a, Sec23b, Sec24d, Sec61a1, Sel1l, Sell, Selp, Sla, Septin11, Septin9, Serp1, Serpinb9, Setd7, Sfpq, Sh2d2a, Slc16a6, Slc17a6, Slc17a9, Slc29a3, Slc33a1, Slc38a1, Slc38a10, Slc7a3, Slfn1, Slfn10,
Slfn8, Slfn9, Socs2, Sqstm1, Srgap3, Srgn, Srpra, Srrm2, Stat2, Strn3, Stx5a, Sytl3, Tbc1d10c, Tbcel, Tcf20, Tent5a, Tgm2, Timp1, Tmem165, Tmem209, Tmppe, Tnfrsf13b, Tnfsf8, Tnrc6b, Top2b,
Tor4a, Tram1, Trim25, Trim30a, Trim30d, Trim56, Tuba1c, Tulp4, Txndc11, Txndc5, Ubc, Ubqln2, Urb2, Uso1, Vim, Vps37a, Wars1, Wdr48, Wwp1, Xbp1, Xpot, Ywhag, Zfc3h1, Zfp646, Zfp655
